Organism: Rattus norvegicus
Source: Enrichr library DrugMatrix
Set type: genes differentially expressed in rat or human cells and tissues after a compound
Resource: https://ntp.niehs.nih.gov/drugmatrix/

Up-regulated or higher (315):
Pfdn1, Txn1, Sdf2l1, Pbld1, Hspb8, Cpb2, Rheb, Ebp, Isoc2b, Acox1, Sec22b, Tp53i13, Mrps24, Clu, Slc25a20, Hsbp1, Glyatl2, Cbr4, Gys2, Thada, Hmgcr, RGD1563521, Cavin3, Mvk, Sccpdh,
Tmem134, Tsku, Tmem97, Ppp2r1b, Ndufaf8, Ndufa3, Gamt, Pole4, Ciapin1, Psma5, Reln, Myh9, Mrps11, Pnp, UGT1A6, Trap1, Pgk1, Adprs, Tmem256, Rbp1, Alg5, Zfyve21, Apoe, Tubb4b, Eci3,
Serpina3c, Akr1c14, Ppif, Pgrmc1, Isyna1, C1qbp, C18h18orf32, Lamtor1, C9, Fads1, Cxcl1, Sod1, Creg1, Dctpp1, Usp2, Rbm25l1, Plac8, Cyp1a2, Ccdc47, Msmo1, Gemin6, Ostf1, Babam2, Timcc, Gc,
Mrps12, Alb, Esd, Hoga1, Apoa1, Psma1, Gda, Use1, Rack1, Enpp2, Cth, Rpl10a, Fh, Hacl1, Cyp2c22, Usp18, Tmem218, Trappc6a, Rraga, Nsdhl, Slpi, Nupr1, Hspa8, Phb2, Orm1,
Degs1, Selenbp1, Rps10, Ptgis, Mrpl10, Cd302, Copb2, Cmbl, Yipf5, Reep6, Dhrs1, Adi1, Proc, Tprg1l, Psma4, Ehhadh, Pkp2, Isca1, Idi1, Sec11a, Pigu, Eif4a1, Nedd4, Cyp2c6, Decr1,
Cyp1a1, Klkb1, Retsat, Cdc42, Dynll2, Arl1, Grpel1, Ppa1, Polg2, Hcfc1r1, Epcam, Tmem205, Tmem126a, Eef1b2, Rad23b, Fkbp11, Selenop, Urah, Gadd45gip1, Naxe, Vps29, Sfr1, Tyrobp, Acly, Mcee,
Nsun2, Nr1i2, Srrm2, Prdx2, Mrps16, Fads2, Slc22a18, Mtarc1, Adh1c, Clpp, Ces1c, Rps20, Ptgr1, Prdx1, RGD1564906, Akr1a1, Prph, Osgin1, Ccs, Abhd14b, Fmo1, Btf3, Wfdc2, Slc2a2, Rdh11,
Rps15, Psmc2, RT1-Da, Lss, Clybl, Hspe1, Manf, Wbp2, Fcf1, Rac1, Gsta3, Psmb7, S100a9, Copz2, Psmb10, Lrp11, Hacd2, Acaa1b, Snrnp25, Jun, Acaa2, Tuba1b, Rpl32, Sar1b, Gstt1,
Slc22a1, Fbxo21, Hsd17b2, Gadd45a, Mtch2, Ndufs7, Gclc, Bri3, Eif3g, G0s2, Slc25a33, Gtf2b, Ndufa5, Sult1e1, Cuta, Acbd6, Pxmp4, Ubl4a, Psma6, Hadhb, Jagn1, Apoa2, Baz1b, Sdhb, Stat2,
Tbca, Pfkfb1, Psmd6, Nit1, Uso1, Cox19, Psmg1, Serpina11, Ctss, Atp5mc3, Swi5, Mrpl16, Nit2, HSD3B, Slc25a3, Rnf7, Rnaset2, Hprt1, Npc2, Parl, Tfrc, RGD1565157, Aif1, Srm, Usp5,
Polr2i, Eif4e2, Bet1, Stap2, Rarres2, Rufy3, Ipo7, Dpys, Kansl2, Cstb, Stmp1, Atp6v1h, Samm50, Mrpl17, Mrps35, Alad, Cyp2e1, Tmem176a, Psme1, Acsm2, Ndufb8, Tmem14c, Eif2s2, Ppp4r3a, Tns1,
Msrb1, Rcl1, Psmb3, Timm17a, Pmvk, Gstt3, Selenow, Cyb5a, Tst, Atp5pb, Nedd8, Pfdn5, Akr1d1, Slc10a1, Tmem254, Pmm2, Ndufb11, RGD1561181, Rps19, Sc5d, Ca5a, Eif2s1, Iah1, Atp5po, Ephx1,
Mvd, F5, Rnf5, Nqo1, Ghr, Hpn, Rps6, Akr7a3, Tm4sf4, Fmo5, Slc27a2, Uxt, C4bpa, Npm1, Bsg

Down-regulated or lower (285):
Tob2, Eif5, Acox2, Canx, Acsl4, Atp5f1a, Dapk1, Ahcy, Lrp1, Wbp1l, Gnmt, Atp5f1c, C8b, Nlgn2, Plg, Avpr1a, Cops9, Sigmar1, Clpx, Ang, Enpp3, Glul, Pck1, Ivd, Cfi,
Pklr, SULT1C1, Anp32a, Cdh1, Ndufs2, Pon2, Khk, Timm13, Rai14, Pabir1, Sparc, Ccl22, Adora3, Lamp2, Gls2, Asgr2, Vmp1, Perp, Ttc13, Ethe1, Rps5, Etfb, Ywhag, Hhex, Hadh,
Ppm1f, Cdv3l1, Rpl12, Clta, Inpp5d, Id2, Fbxo9, Ankrd13c, Serpina10, Fzd5, Zfp36, Cox7b, Chpt1, Asic3, Pacc1, Cdo1, Mgat4b, Itih4, Ldhal1, Rps17, Nt5e, St3gal6, Rps8, Rnf130, Oaf,
Zfand6, Pxmp2, Gbe1, Arl8b, RGD1565889, Marf1, Ghdc, Hsd17b6, Hnrnpk, Rfc1, Amacr, Map2k5, Gchfr, Cyp3a23-3a1, Bckdhb, Pecr, Cr1l, Apcs, H1f0, Inmt, Serpina3m, Tgoln2, Cdc50a, Anapc11, Capn15,
Isca2, Ugt2b15, Rbbp7, Fahd2a, Echdc2, Faap24, Acsl1, Nrbp2, Aldh6a1, Fbxw5, Vrk3, Rpsa, Cyp3a18, Slc25a25, Aldh3a2, Tnf, Uqcrc2, Insig2, Itih3, Crot, Slc38a2, Bmp1, Agxt2, Tspan12, Pon1,
Shfl, Ddc, Hnrnpm, Fbp1, Maob, Baat, Upb1, Arf5, Ndufv2, Gk, Cpq, Gsr, Sdcbp, Hrg, Fetub, Aifm1, Srd5a1, Tsc22d1, Rdh16, Apoc1, Rpl23, Guk1, Azgp1, Lypla1, Ei24,
Ldha, Ceacam1, Serpini2, Ftcd, Cops2, Lcat, Cebpa, Vps51, Gars1, Cpt1a, Apoa5, Tmed9, Sumo3, Tacr1, C1qa, Glod5, Slc16a1, Dlc1, Pkig, Gsta2, Peli1, Lipc, Cyp4f6, Os9, Nrep,
Ubl3, Kynu, Adipor2, Map4k3, Laptm4b, As3mt, Mif, Pdia3, Depp1, Dusp2, Akap4, Acadvl, Kctd6, Rida, LOC120101643, Kcna2, Cp, Ca3, Scn4a, Stard10, Gck, Chmp5, Aadat, Spon2, Slc19a2,
Hspb3, G6pc1, Hnrnpf, Mtarc2, Hsd3b7, Mal2, Syt11, Popdc2, Nr1h3, Fabp1, Cyp2f4, Fabp7, Serpina3n, Slc25a30, Tspan31, Rpl6, Ppp1r3c, Mogs, Hao2, Adtrp, Mfn2, Rab11a, Hal, Dync1li2, Ibsp,
Pgap6, Slc7a7, Minpp1, Hmgcs1, Nipsnap3a, C3, Mrps5, Selenof, Zfp36l1, Cxcl12, Hmga2, Grhpr, Acads, Vkorc1, Kmt2b, Aox1, Scp2, Mag, Txnip, Pts, Sars1, Pccb, Cyp2c11, Cisd1, Asgr1,
Vegfa, Mgat3, Sult1a1, Ran, Hp, Park7, Gckr, Vtn, Katnbl1, Pigr, Tmem150a, Dgat2, Hsd17b10, Adra2b, Rnase4, Chst10, Stac3, Sert1, F10, Stmn1, Icam1, Abcb11, Abhd2, Atrn, Ccl6,
Stt3b, Nme2, Plekhb1, Pah, Smad5, Furin, Lhfpl3, Gjb1, Tram1, Mxd4

Set: Sulindac-64 mg/kg in Corn Oil-Rat-Liver-0.25d
